Gene list: CPC001 PC3 6H-ikk 16-10.0
Species: Homo sapiens
Database: Enrichr library LINCS L1000 Chem Pert
Set type: genes differentially expressed after treatment with a drug or compound
Resource: https://clue.io/

Up-regulated or higher (117):
- ADCY2 (adenylate cyclase 2)
- ADH5 (alcohol dehydrogenase 5 (class III), chi polypeptide)
- AFF1 (ALF transcription elongation factor 1)
- AK2 (adenylate kinase 2)
- AP1S1 (adaptor related protein complex 1 subunit sigma 1)
- AP2S1 (adaptor related protein complex 2 subunit sigma 1)
- APOE (apolipoprotein E)
- AQP1 (aquaporin 1 (Colton blood group))
- ARHGAP22 (Rho GTPase activating protein 22)
- ARHGAP28 (Rho GTPase activating protein 28)
- ARHGAP35 (Rho GTPase activating protein 35)
- ARHGEF6 (Rac/Cdc42 guanine nucleotide exchange factor 6)
- ARL6IP1 (ARL6 interacting reticulophagy regulator 1)
- ASRGL1 (asparaginase and isoaspartyl peptidase 1)
- ATP9A (ATPase phospholipid transporting 9A)
- AURKA (aurora kinase A)
- BCL10 (BCL10 immune signaling adaptor)
- BCL2A1 (BCL2 related protein A1)
- C5 (complement C5)
- CA12 (carbonic anhydrase 12)
- CACYBP (calcyclin binding protein)
- CARMIL1 (capping protein regulator and myosin 1 linker 1)
- CASP5 (caspase 5)
- CBFA2T2 (CBFA2/RUNX1 partner transcriptional co-repressor 2)
- CCL25 (C-C motif chemokine ligand 25)
- CCR9 (C-C motif chemokine receptor 9)
- CDH3 (cadherin 3)
- CEP76 (centrosomal protein 76)
- CHRNA9 (cholinergic receptor nicotinic alpha 9 subunit)
- CLPX (caseinolytic mitochondrial matrix peptidase chaperone subunit X)
- CMAS (cytidine monophosphate N-acetylneuraminic acid synthetase)
- CNTN1 (contactin 1)
- COL1A1 (collagen type I alpha 1 chain)
- CPD (carboxypeptidase D)
- CREB1 (cAMP responsive element binding protein 1)
- CRTC3 (CREB regulated transcription coactivator 3)
- CRY2 (cryptochrome circadian regulator 2)
- CSHL1 (chorionic somatomammotropin hormone like 1)
- CTSZ (cathepsin Z)
- CYP2W1 (cytochrome P450 family 2 subfamily W member 1)
- DEFB1 (defensin beta 1)
- DHTKD1 (dehydrogenase E1 and transketolase domain containing 1)
- DLGAP4 (DLG associated protein 4)
- DSG2 (desmoglein 2)
- DTNB (dystrobrevin beta)
- DUSP5 (dual specificity phosphatase 5)
- EDA (ectodysplasin A)
- EN1 (engrailed homeobox 1)
- EPHA3 (EPH receptor A3)
- EPOR (erythropoietin receptor)
- ESR1 (estrogen receptor 1)
- FAIM (Fas apoptotic inhibitory molecule)
- FAM163A (family with sequence similarity 163 member A)
- FBXL12 (F-box and leucine rich repeat protein 12)
- FBXO11 (F-box protein 11)
- FBXO7 (F-box protein 7)
- FGF14 (fibroblast growth factor 14)
- FOXRED2 (FAD dependent oxidoreductase domain containing 2)
- GADD45A (growth arrest and DNA damage inducible alpha)
- GPR107 (G protein-coupled receptor 107)
- GUCY1B1 (guanylate cyclase 1 soluble subunit beta 1)
- HLA-C (major histocompatibility complex, class I, C)
- HNF4G (hepatocyte nuclear factor 4 gamma)
- IGHM (immunoglobulin heavy constant mu)
- ITCH (itchy E3 ubiquitin protein ligase)
- ITGA4 (integrin subunit alpha 4)
- ITPR1 (inositol 1,4,5-trisphosphate receptor type 1)
- JMJD7 (jumonji domain containing 7)
- JPT2 (Jupiter microtubule associated homolog 2)
- KCNK1 (potassium two pore domain channel subfamily K member 1)
- KCNK5 (potassium two pore domain channel subfamily K member 5)
- KCTD14 (potassium channel tetramerization domain containing 14)
- LAP3 (leucine aminopeptidase 3)
- LASP1 (LIM and SH3 protein 1)
- LDOC1 (LDOC1 regulator of NFKB signaling)
- LEPR (leptin receptor)
- LPCAT3 (lysophosphatidylcholine acyltransferase 3)
- MNAT1 (MNAT1 component of CDK activating kinase)
- MSX1 (msh homeobox 1)
- NAXD (NAD(P)HX dehydratase)
- NOLC1 (nucleolar and coiled-body phosphoprotein 1)
- NOTCH1 (notch receptor 1)
- NPEPL1 (aminopeptidase like 1)
- OXA1L (OXA1L mitochondrial inner membrane insertase)
- PAX4 (paired box 4)
- PCDH7 (protocadherin 7)
- PGRMC1 (progesterone receptor membrane component 1)
- PHKB (phosphorylase kinase regulatory subunit beta)
- PIN1P1 (peptidylprolyl cis/trans isomerase, NIMA-interacting 1 pseudogene 1)
- PLCE1 (phospholipase C epsilon 1)
- PLXNB2 (plexin B2)
- PTPRC (protein tyrosine phosphatase receptor type C)
- RASGRP2 (RAS guanyl releasing protein 2)
- RB1 (RB transcriptional corepressor 1)
- REEP4 (receptor accessory protein 4)
- RGS5 (regulator of G protein signaling 5)
- RPA1 (replication protein A1)
- RREB1 (ras responsive element binding protein 1)
- SLC27A3 (solute carrier family 27 member 3)
- SMC1A (structural maintenance of chromosomes 1A)
- SNCA (synuclein alpha)
- SOX11 (SRY-box transcription factor 11)
- SRCAP (Snf2 related CREBBP activator protein)
- TAF4 (TATA-box binding protein associated factor 4)
- TBC1D1 (TBC1 domain family member 1)
- TM4SF1 (transmembrane 4 L six family member 1)
- TOR1AIP1 (torsin 1A interacting protein 1)
- TRIM13 (tripartite motif containing 13)
- TRPM3 (transient receptor potential cation channel subfamily M member 3)
- UBE2C (ubiquitin conjugating enzyme E2 C)
- VAV3 (vav guanine nucleotide exchange factor 3)
- WNT7A (Wnt family member 7A)
- WSB2 (WD repeat and SOCS box containing 2)
- XRCC4 (X-ray repair cross complementing 4)
- ZKSCAN4 (zinc finger with KRAB and SCAN domains 4)
- ZNF355P (zinc finger protein 355, pseudogene)
- ZSWIM8 (zinc finger SWIM-type containing 8)

Down-regulated or lower (72):
FERMT2, ID4, CHD8, CHL1, RPN1, TMCO1, CDH18, EIF2B3, API5, TFDP1, DCUN1D4, SKIC2, NUP133, DEGS1, RALA, ACAA1, ITGB5, ZNHIT2, CDH10, PSME2, NGRN, GPATCH3, AK2, CD84, CACNA1I,
NRAS, SPAG7, RBKS, ZNF783, AMPD2, EGFR, CALM1, HROB, APPBP2, ZNHIT6, STAT5B, BTN3A1, KCNA6, IFNA2, ADAR, SLITRK2, ARHGAP25, COL5A1, CDC16, ID3, BBS4, GTF2A1, COMT, BCAR3, CAPZA2,
AKAP13, LHX2, CDKL5, GYG2, CRHR1, ITPR1, EZH2, ANKRD27, TM9SF1, CD47, KAZN, H2AC8, ANKRD2, ASB1, ACSBG1, CCL5, NPRL2, ITIH4, SLC19A4P, COPS8, OXCT1, MTERF3
